# tyrphostin AG-825

Organism: Homo sapiens
Source: DSigDB
Evidence: expression signature from Connectivity Map microarrays

Down in MCF7 cells (462):
ADCY9, ADNP, ADNP2, AGFG1, AKAP10, AMBRA1, AMD1, AMIGO2, AMOTL2, ANKRD12, ANKRD17, ANKRD46, ANKRD49, APBB2, ARHGAP12, ARHGAP32, ARHGEF7, ARID1A, ARID4A, ARID4B, ARID5B, ARIH1, ARL4A, ARMC8, ASF1A,
ASPM, ASXL1, ASXL2, ATF7IP, ATP13A3, ATXN7, ATXN7L3B, AURKA, B3GNT2, B4GALT5, BAMBI, BANP, BAZ1A, BICD2, BLCAP, BMPR1A, BORA, BPTF, BRCA2, BRINP3, BRIP1, BRWD1, BTAF1, BTG1, C2CD2,
C2orf42, CAMSAP2, CASP8AP2, CBFA2T3, CCNE2, CCNF, CCNT2, CDC25A, CDK13, CDK17, CDK7, CDYL, CELF1, CENPA, CENPF, CEP170, CEP350, CEP76, CFDP1, CHD1, CHD7, CHD9, CHST15, CHSY1, CITED2,
CLDND1, CLK4, CNOT2, CNOT4, CNOT8, COIL, COPA, CREB1, CREBZF, CRKL, CSNK2A1, CSTF1, CTDSP2, CUX1, CXCL12, CYREN, DBF4, DDX17, DDX28, DEPDC1, DICER1, DKK1, DLC1, DNAJB1, DNAJB9,
DOLK, DOP1A, DYRK1A, DYRK2, E2F3, E2F6, EDRF1, EEIG1, EFNA1, EFNA4, EFNB2, EGR3, EIF2AK3, EIF4ENIF1, ELF1, ELF2, ENSA, ENTPD7, EPHA4, ERCC6L, FADD, FAM193A, FAM222B, FBXL14, FBXL5,
FBXO11, FBXO34, FBXO38, FBXW11, FEM1B, FKBPL, FNBP4, FNDC3A, FNIP1, FOXJ3, FOXK2, FUT9, FZD5, GABPB1, GATA3, GCC2, GEMIN6, GIGYF2, GIN1, GOLPH3L, GPATCH2, GRHL2, GTF2B, GTF2E1, HECA,
HES1, HILPDA, HJURP, HMGCR, HMGXB4, HNRNPD, HSF2, HSPA13, HSPA1A, HSPA1B, HSPA8, HSPBAP1, ICE1, IMP3, INSIG1, INTS6, IPO7, IRS1, IRX5, ITSN2, JADE2, JARID2, KANK1, KAT6A, KAT6B,
KBTBD2, KDM5B, KIAA0232, KIF11, KIF14, KIF2A, KLHL9, KMT2A, KMT5B, KRIT1, LARP4B, LCMT2, LDLR, LEMD3, LOC100272216, LOC100505991, LOC441155, LOC613037, LRRC8B, MAGI1, MAP3K4, MAP4K5, MAPK6, MARCHF6, MARCHF7,
MAT2A, MAX, MCL1, MDN1, MED13, MED13L, MED17, MED23, MED7, MEF2A, MEGF9, METTL18, MGAT2, MIR1257, MLLT3, MOCS3, MOSPD2, MPHOSPH10, MPRIP, MRTFB, MSL2, MTF1, MTF2, MYB, N4BP1,
N4BP2L2, NAA16, NACC2, NBPF10, NBPF11, NBPF12, NBPF14, NBPF15, NBPF7P, NBPF8, NBPF9, NCALD, NCK1, NCOA2, NCOA3, NFIB, NGDN, NIPBL, NOTCH2NLA, NPAT, NPIPB11, NPIPB3, NPIPB4, NPIPB5, NR2F2,
NRF1, NRIP1, NSUN3, NUDT4, NUP153, OSBPL11, OVOL2, PAFAH1B1, PAIP1, PALB2, PAXBP1, PDS5B, PGRMC2, PHF3, PHIP, PHLPP2, PIAS1, PIGC, PIK3R1, PIK3R3, PIKFYVE, PLEKHA5, PLEKHF2, PLK2, PNRC2,
POGZ, POLD3, POLQ, POLR3B, POU2F1, PPAN, PPAN-P2RY11, PPP1R10, PPP1R3D, PPP2R1B, PPP4R3A, PRDM2, PRDM4, PRP4K, PRR3, PSME4, PTPN3, PUDP, PUM1, PUM2, RAB11FIP2, RAB20, RAD54B, RALGAPA1, RALGAPB,
RANBP2, RANBP6, RAPGEF2, RAPGEF6, RASGRP1, RBM25, RBM39, RBM5, RBM7, RCL1, REL, RESF1, REV1, REV3L, RFX7, RGPD3, RGPD4, RGPD5, RGPD6, RGPD8, RGS16, RHOB, RLF, RND3, RNF111,
RNF139, RNF38, RNGTT, ROCK2, RPL10, RPL17, RPL17-C18orf32, RPL37A, RPP38, RSBN1, RSRC2, RUBCN, RYBP, S100PBP, SAMD4A, SAP130, SART3, SCAF8, SEC24B, SEMA4C, SENP2, SERTAD2, SETD1B, SETD2, SETD5,
SETX, SF3B1, SHOC2, SIAH1, SKP2, SLC11A2, SLC19A2, SLC25A12, SLC35F6, SLC38A2, SLC5A3, SLC61A1, SLC7A6, SLF2, SMAD1, SMAD7, SMURF2, SNORA70, SNORD14C, SNORD14D, SNORD58A, SNORD58B, SNORD58C, SNRK, SOCS5,
SPEN, SPRED2, SQLE, STAM, STARD13, STX3, SYNRG, SYT1, TACC2, TAF4, TAF5, TANK, TASP1, TBC1D12, TBK1, TBPL1, TCF7L2, TENT4A, TESK2, TFAP2A, TGFBR2, TGIF1, TIPARP, TLE1, TLK1,
TLK2, TMCC1, TMEM131L, TMEM186, TNFRSF1A, TOGARAM1, TOPBP1, TPTE, TRIB1, TRIM32, TRIM33, TRPS1, TSC22D2, TSKU, TTC17, TTF1, TTK, TUBD1, TUT7, TYW2, UBE2G1, UBE2O, UBXN7, UGCG, USP6,
USPL1, UTP14C, UVRAG, VANGL1, VAV3, WAPL, WBP1L, WDR37, WDR5B, WEE1, WIPF2, WWP1, ZBED5, ZBTB1, ZBTB11, ZBTB24, ZBTB5, ZC3H11A, ZC3H4, ZCCHC14, ZCCHC2, ZDHHC17, ZFP36, ZFP36L2, ZIC1,
ZMIZ1, ZMYND8, ZNF107, ZNF148, ZNF217, ZNF24, ZNF274, ZNF292, ZNF443, ZNF654, ZNF84, ZNF85

Up in MCF7 cells (35):
H2AC19, GADD45A, MT1H, H2AC18, H3C2, MIR22HG, SIKE1, H3C4, JMJD6, H3C3, MT1X, ATF3, SFPQ, KRT13, H3C6, PABPN1, SAT1, H3C8, H2AJ, MIR22, H3C10, H3C7, H3C1, PMAIP1, ETS2,
MT1F, EIF5, SLC30A1, RSL1D1, H3C11, ABCF2, H3C12, MT2A, ID2, SAP18
